ENO3
Homo sapiens, CM4AI KOLF21J CRISPRi Gene Perturbation Atlas, Harmonizome

Up-regulated genes (227):
EDN2, PLCE1, VSX1, NOTO, NEU4, ZNF726, NR5A1, RBP4, NLRP6, FMR1NB, LOC124903233, GCFC2, TMEM170B, IRAG2, BDH1, RPS27L, CNFN, KDM5A, MLEC, GPN3, MYL3, DERPC, NOXA1, POU3F2, OR2L2,
AGBL4, MICAL1, BAHCC1, PARK7, CCDC42, TEX48, FAM237A, UNC13C, VPS51, SLX1A, ATP5MGL, C2CD4D, SLC47A2, SERPINA11, ZNF99, F2, TRPM6, GC, CHRFAM7A, OR8A1, TMEM229A, CLDN2, LRRC63, EXOC3L1, OAZ3,
LOC124900192, CD274, GSDMA, TMEM186, RBM17, OR14A16, SLC22A16, CTSF, PLET1, LRRC75B, LYPD5, GCOM1, OTP, ALDOB, PKHD1, LRRC66, CSTL1, CELA2A, ISM2, DIRAS3, PENK, CXCR2, MS4A12, ACKR2, APOA1,
HMX3, NOTCH2NLB, PRODH, DPPA3, MBOAT4, TLR8, ALOX15B, ZNF436, DDTL, ABCD4, TNS4, LCORL, OR2AJ1, SERPINE1, SAMD15, NUS1, TEX19, TGM1, ADGRL2, GPR61, ATOH7, TLR2, PRELP, LST1, SFXN5,
CD163, KLLN, ZNF705D, TTC9B, PERM1, POTEI, TUT1, CCL27, NAP1L2, B3GNT4, P2RY13, DMRTB1, SPSB4, TSG101, NCR3LG1, C3orf80, C9orf50, FAU, CRYGD, CES3, ASCL2, EDN3, BHLHA9, ACRBP, LSM2,
EPHX4, PAX2, RTN4RL1, C11orf87, ARL5C, PF4V1, FRY, DHDH, ZDHHC19, HSD3B7, UGT2B7, ATIC, STK38L, LENEP, B3GALT2, TTK, TAFA3, GPR101, SP140L, CCDC83, ADCY9, C5orf46, GPX5, CLPSL1, PRR22,
HEATR5A, TMPRSS6, TWIST1, CCDC27, APOBEC3H, THEM5, FOXG1, SP6, LY86, SHISA8, DNAJC5G, PHC1, COPS9, ACTR5, ITM2B, PRPS2, TNR, RAB7B, LDB3, GSTT4, SLC16A6, ZAR1, TMC2, VMO1, SERTM2,
PCDHGC3, PCDHGA9, MS4A13, PGK1, ADAMTSL2, MRO, OSGIN1, ASIC4, INTS10, KHSRP, PPP1R14D, RTL6, MS4A5, CORO6, RNF41, GGN, VN1R1, B4GALNT1, TMIE, NOX1, GFRA3, VAX2, HAS1, RPN1, CABP4,
FOXC2, FZD2, THTPA, ABCC11, CHST7, STMN1, TRIML2, CCDC69, PPIF, ADAM7, FRYL, TNNI3, POU2AF1, AXDND1, PTPRQ, PI4KA, PRRX1, HCST, KIF19, POTEM, CRYAA, MR1, HLA-DPB1, LRRC55, EXOC3,
GOLGA6C, PADI4
